Set: CRCGN015_MCF10A.TP53.M_24H:E20
Species: Homo sapiens
Database: Harmonizome dataset Carcinogenome Chemical Perturbation Carcinogenicity Signatures
Description: n,n??=-diacetylbenzidine 34.09 um perturbation at 24 h in MCF10A.TP53.M (Carcinogenome)
Set type: small molecule perturbation
Association: gene-small molecule perturbation associations by differential expression of gene following small molecule perturbation
Measurement: gene expression by L1000 assay

Increased expression (32):
BTK, RELB, SLC37A4, STXBP1, PCK2, KIF5C, GRB10, SMIM40, SGCB, BLMH, RFWD3, HMGA2, NFATC3, KBTBD2, IFNGR2, TCOF1, MYC, WIF1, CDCA4, SLC36A1, ESRP2, KIFC1, HBEGF, DENND2D, GSTZ1,
CTBS, PHF10, TRAM2, POLD1, GRB7, MAPK12, HROB

Decreased expression (57):
- COG2 (component of oligomeric golgi complex 2)
- MRPS2 (mitochondrial ribosomal protein S2)
- POLR2I (RNA polymerase II subunit I)
- BLCAP (BLCAP apoptosis inducing factor)
- CAB39 (calcium binding protein 39)
- CPNE3 (copine 3)
- BID (BH3 interacting domain death agonist)
- HSPB1 (heat shock protein family B (small) member 1)
- RBM42 (RNA binding motif protein 42)
- CD81 (CD81 molecule)
- CRTAP (cartilage associated protein)
- BRINP2 (BMP/retinoic acid inducible neural specific 2)
- RAB5IF (RAB5 interacting factor)
- UQCR10 (ubiquinol-cytochrome c reductase, complex III subunit X)
- TRIB3 (tribbles pseudokinase 3)
- SEC16A (SEC16 homolog A, endoplasmic reticulum export factor)
- TMEM147 (transmembrane protein 147)
- ZNF302 (zinc finger protein 302)
- TPD52L1 (TPD52 like 1)
- TSC1 (TSC complex subunit 1)
- PMPCA (peptidase, mitochondrial processing subunit alpha)
- CYP7A1 (cytochrome P450 family 7 subfamily A member 1)
- CBR1 (carbonyl reductase 1)
- PIK3C2B (phosphatidylinositol-4-phosphate 3-kinase catalytic subunit type 2 beta)
- COX6B1 (cytochrome c oxidase subunit 6B1)
- SDHAF1 (succinate dehydrogenase complex assembly factor 1)
- MINDY1 (MINDY lysine 48 deubiquitinase 1)
- SYNE2 (spectrin repeat containing nuclear envelope protein 2)
- DCPH1 (damage control phosphatase 1)
- POLR3B (RNA polymerase III subunit B)
- COQ4 (coenzyme Q4)
- ZKSCAN2 (zinc finger with KRAB and SCAN domains 2)
- GPATCH1 (G-patch domain containing 1)
- EIF2B1 (eukaryotic translation initiation factor 2B subunit alpha)
- PIERCE1 (piercer of microtubule wall 1)
- LIN37 (lin-37 DREAM MuvB core complex component)
- CCDC170 (coiled-coil domain containing 170)
- PPP2R3C (protein phosphatase 2 regulatory subunit B''gamma)
- UQCRFS1 (ubiquinol-cytochrome c reductase, Rieske iron-sulfur polypeptide 1)
- EPB41L1 (erythrocyte membrane protein band 4.1 like 1)
- NELFB (negative elongation factor complex member B)
- AACS (acetoacetyl-CoA synthetase)
- CAPNS1 (calpain small subunit 1)
- STAP2 (signal transducing adaptor family member 2)
- RGS2 (regulator of G protein signaling 2)
- PTPN6 (protein tyrosine phosphatase non-receptor type 6)
- SCARB1 (scavenger receptor class B member 1)
- CDH4 (cadherin 4)
- SPACA9 (sperm acrosome associated 9)
- PSENEN (presenilin enhancer, gamma-secretase subunit)
- ANKRD27 (ankyrin repeat domain 27)
- FAIM (Fas apoptotic inhibitory molecule)
- MSRB1 (methionine sulfoxide reductase B1)
- PRCP (prolylcarboxypeptidase)
- QPRT (quinolinate phosphoribosyltransferase)
- IDH3A (isocitrate dehydrogenase (NAD(+)) 3 catalytic subunit alpha)
- HSPA1A (heat shock protein family A (Hsp70) member 1A)
